# HC 067047

Organism: Homo sapiens
Source: Harmonizome dataset DeepCoverMOA Drug Mechanisms of Action
Set type: drug perturbation
Association: gene-small molecule associations by differential expression of gene following small molecule perturbation
Measurement: protein expression by mass spectrometry

High expression (100):
- TTLL4 (tubulin tyrosine ligase like 4)
- CYP1A1 (cytochrome P450 family 1 subfamily A member 1)
- PLXNA3 (plexin A3)
- CYP24A1 (cytochrome P450 family 24 subfamily A member 1)
- RETREG1 (reticulophagy regulator 1)
- NOTCH3 (notch receptor 3)
- PLIN2 (perilipin 2)
- MISP3 (MISP family member 3)
- ANKRD10 (ankyrin repeat domain 10)
- FADS3 (fatty acid desaturase 3)
- VASN (vasorin)
- MT1X (metallothionein 1X)
- SEMA3A (semaphorin 3A)
- PRELID3B (PRELI domain containing 3B)
- TULP3 (TUB like protein 3)
- SLC25A28 (solute carrier family 25 member 28)
- TMEM9 (transmembrane protein 9)
- ITFG2 (integrin alpha FG-GAP repeat containing 2)
- BAIAP2 (BAR/IMD domain containing adaptor protein 2)
- GPRC5B (G protein-coupled receptor class C group 5 member B)
- NFAT5 (nuclear factor of activated T cells 5)
- CCDC28A (coiled-coil domain containing 28A)
- PNPLA2 (patatin like domain 2, triacylglycerol lipase)
- CCDC102A (coiled-coil domain containing 102A)
- AZGP1 (alpha-2-glycoprotein 1, zinc-binding)
- DST (dystonin)
- HERC6 (HECT and RLD domain containing E3 ubiquitin protein ligase family member 6)
- SIRAL1 (SIR2 antiphage like 1)
- EEPD1 (endonuclease/exonuclease/phosphatase family domain containing 1)
- C6orf136 (chromosome 6 open reading frame 136)
- MAPKAPK5 (MAPK activated protein kinase 5)
- PMF1 (polyamine modulated factor 1)
- SLC38A2 (solute carrier family 38 member 2)
- TREX1 (three prime repair exonuclease 1)
- IL6ST (interleukin 6 cytokine family signal transducer)
- ABCA7 (ATP binding cassette subfamily A member 7)
- ZNF451 (zinc finger protein 451)
- AASS (aminoadipate-semialdehyde synthase)
- TSPAN15 (tetraspanin 15)
- TECPR2 (tectonin beta-propeller repeat containing 2)
- DENND5A (DENN domain containing 5A)
- FAM20C (FAM20C golgi associated secretory pathway kinase)
- CDK2AP1 (cyclin dependent kinase 2 associated protein 1)
- NDUFA2 (NADH:ubiquinone oxidoreductase subunit A2)
- FHIP1A (FHF complex subunit HOOK interacting protein 1A)
- TINAGL1 (tubulointerstitial nephritis antigen like 1)
- FADD (Fas associated via death domain)
- CDKN1B (cyclin dependent kinase inhibitor 1B)
- TOP1MT (DNA topoisomerase I mitochondrial)
- BCL3 (BCL3 transcription coactivator)
- GLCCI1 (glucocorticoid induced 1)
- B4GAT1 (beta-1,4-glucuronyltransferase 1)
- SEMA3C (semaphorin 3C)
- MDP1 (magnesium dependent phosphatase 1)
- SLC1A3 (solute carrier family 1 member 3)
- OGG1 (8-oxoguanine DNA glycosylase)
- ADCY7 (adenylate cyclase 7)
- LIPH (lipase H)
- RAB11FIP4 (RAB11 family interacting protein 4)
- SFXN5 (sideroflexin 5)
- FTL (ferritin light chain)
- MYL3 (myosin light chain 3)
- MYH3 (myosin heavy chain 3)
- ZNF341 (zinc finger protein 341)
- DEPDC1B (DEP domain containing 1B)
- EEIG2 (EEIG family member 2)
- MMP14 (matrix metallopeptidase 14)
- CCN3 (cellular communication network factor 3)
- KLHL25 (kelch like family member 25)
- MTSS1 (MTSS I-BAR domain containing 1)
- SECISBP2L (SECIS binding protein 2 like)
- RHOBTB3 (Rho related BTB domain containing 3)
- ZNF776 (zinc finger protein 776)
- ARL6IP6 (ARF like GTPase 6 interacting protein 6)
- DYNLT2B (dynein light chain Tctex-type 2B)
- CERS4 (ceramide synthase 4)
- SRF (serum response factor)
- AHI1 (Abelson helper integration site 1)
- TNKS2 (tankyrase 2)
- FAM133A (family with sequence similarity 133 member A)
- GPRC5C (G protein-coupled receptor class C group 5 member C)
- SMARCC2 (SWI/SNF related BAF chromatin remodeling complex subunit C2)
- FKBP14 (FKBP prolyl isomerase 14)
- UHMK1 (U2AF homology motif kinase 1)
- TFAP2E (transcription factor AP-2 epsilon)
- LENG9 (leukocyte receptor cluster member 9)
- YAF2 (YY1 associated factor 2)
- SEPTIN5 (septin 5)
- ABHD5 (abhydrolase domain containing 5, lysophosphatidic acid acyltransferase)
- EXTL2 (exostosin like glycosyltransferase 2)
- EHF (ETS homologous factor)
- SDCBP (syndecan binding protein)
- ATG2A (autophagy related 2A)
- CALU (calumenin)
- GLG1 (golgi glycoprotein 1)
- FRMD6 (FERM domain containing 6)
- STMN2 (stathmin 2)
- FOXC1 (forkhead box C1)
- SETD5 (SET domain containing 5)
- UBAP1 (ubiquitin associated protein 1)

Low expression (100):
SYN2, ALPK3, RIPK4, HRH1, LARP6, DEDD, GRK5, SEC14L1, IFT22, ARHGEF40, DEDD2, NUDT6, JUN, GPRASP2, SESN2, NCBP2AS2, ODC1, PRKX, PPCDC, UPP1, C8orf76, NECAB3, SIVA1, FN1, DEAF1,
MCL1, NRBP2, BRD3, TSPAN31, METTL26, REX1BD, TMEM14C, MERTK, TMEM184A, TOMM40L, TBC1D14, B3GALNT2, COA6, CHAC1, MID1IP1, MYBL1, GPCPD1, GUCD1, HAPSTR1, ZNF3, GALNT14, STEAP1, SLC25A33, ZDHHC8, XTBD1,
COPRS, TOR3A, COX18, SLC39A4, SESN1, COMMD6, KSR2, MLPH, HMGCS1, COQ10B, BTBD8, WARS2, PEX26, CARD10, ABCC10, DOHH, NAGLU, SGSH, NPHP4, PTRHD1, DDTL, DZIP3, MIMS2, F10, COQ9,
LRRC8B, SLC4A7, RADX, ALMS1, MCOLN3, PABPC1, SIGIRR, ECHDC3, HACD2, FAM241A, MED28, RFTN1, PRDM4, TMEM161B, KICS2, L1RE1, SLC41A2, BTBD3, ATP6V0C, AKAP6, AXL, ADCK1, MYOM3, MROH6, DUSP9

Link: https://pubchem.ncbi.nlm.nih.gov/compound/2742550
